# BRD-K06792661_Narciclasine_SKMEL1_6.0_h_10.0_um

Organism: Homo sapiens
Source: Harmonizome dataset LINCS L1000 CMAP Signatures of Differentially Expressed Genes for Small Molecules
Set type: small molecule perturbation
Association: gene-small molecule associations by differential expression of gene following small molecule perturbation
Measurement: gene expression by L1000 assay

Increased expression (109):
1060P11.3, AREG, ARFIP2, ARID1A, ATF1, ATF3, BRD2, BTG2, CA2, CADM1, CCNL1, CD44, CEMIP, CHIC2, COL5A2, CTSH, CXCL2, CXCL8, DDIT3, DNAJB1, DUSP2, DUSP5, EGR1, EGR3, FEZ1,
FLRT3, FNDC3B, FOS, FOSB, FOSL1, FOXO3, GABPB1, GADD45A, GADD45B, GATA3, GEM, GNAI1, H1-2, H2AC6, H2BC12, H2BC12L, H2BC4, H2BC6, H2BC7, H2BC9, HBEGF, HES1, HMGCS1, ICAM1, IER2,
IER3, IFRD1, IL6, IRF7, ISG15, JUN, JUNB, KDM3A, KDM6A, KLF6, KRT23, LDLR, LIPG, LRRC17, MCL1, NFIL3, NFKBIA, NR4A1, NR4A2, NR4A3, NUP58, PDCD4, PER1, PHLDA1, PHLDA2,
PMAIP1, PPP1R15A, PRPF3, PRUNE1, PTGS2, RELB, RGCC, RHOB, RRP12, RYBP, SCYL3, SERPINB2, SNX11, SOX4, SOX9, SP100, SQSTM1, SREK1, SRRM2, STAT1, STK17B, SUB1, TBX2, TDO2, TESC,
THBS1, TIPARP, TSC22D2, VTCN1, XIST, ZC3H12A, ZC3H15, ZFP36, ZNF451

Decreased expression (94):
- ACOT7 (acyl-CoA thioesterase 7)
- ACTA1 (actin alpha 1, skeletal muscle)
- ADGRG2 (adhesion G protein-coupled receptor G2)
- ADIRF (adipogenesis regulatory factor)
- AKR1B1 (aldo-keto reductase family 1 member B)
- ALDH1A1 (aldehyde dehydrogenase 1 family member A1)
- ALDH3A2 (aldehyde dehydrogenase 3 family member A2)
- ANPEP (alanyl aminopeptidase, membrane)
- ANXA4 (annexin A4)
- ASAH1 (N-acylsphingosine amidohydrolase 1)
- ATP1B3 (ATPase Na+/K+ transporting subunit beta 3)
- B3GNT1
- BASP1 (brain abundant membrane attached signal protein 1)
- C6orf62 (chromosome 6 open reading frame 62)
- CAST (calpastatin)
- CBR3 (carbonyl reductase 3)
- CCDC86 (coiled-coil domain containing 86)
- CD59 (CD59 molecule (CD59 blood group))
- CERK (ceramide kinase)
- CKAP4 (cytoskeleton associated protein 4)
- CKLF (chemokine like factor)
- CLEC3B (C-type lectin domain family 3 member B)
- CLGN (calmegin)
- COL6A1 (collagen type VI alpha 1 chain)
- COX7A2 (cytochrome c oxidase subunit 7A2)
- CREBL2 (cAMP responsive element binding protein like 2)
- CSTA (cystatin A)
- CTSB (cathepsin B)
- CYB5R3 (cytochrome b5 reductase 3)
- DDX3Y (DEAD-box helicase 3 Y-linked)
- DEGS1 (delta 4-desaturase, sphingolipid 1)
- DES (desmin)
- DPYSL2 (dihydropyrimidinase like 2)
- DPYSL3 (dihydropyrimidinase like 3)
- EIF1AY (eukaryotic translation initiation factor 1A Y-linked)
- EPN2 (epsin 2)
- FABP5 (fatty acid binding protein 5)
- FBLN1 (fibulin 1)
- FHL1 (four and a half LIM domains 1)
- FOLR1 (folate receptor alpha)
- GLRX (glutaredoxin)
- HMGB3 (high mobility group box 3)
- IDO1 (indoleamine 2,3-dioxygenase 1)
- IMPA2 (inositol monophosphatase 2)
- KIAA0930 (KIAA0930)
- KIT (KIT proto-oncogene, receptor tyrosine kinase)
- MAF (MAF bZIP transcription factor)
- MAP7 (microtubule associated protein 7)
- MFHAS1 (multifunctional ROCO family signaling regulator 1)
- MPRIP (myosin phosphatase Rho interacting protein)
- MSLN (mesothelin)
- MT1M (metallothionein 1M)
- MTHFD2 (methylenetetrahydrofolate dehydrogenase (NADP+ dependent) 2, methenyltetrahydrofolate cyclohydrolase)
- MXRA7 (matrix remodeling associated 7)
- NBL1 (NBL1, DAN family BMP antagonist)
- NDN (necdin, MAGE family member)
- NETO2 (neuropilin and tolloid like 2)
- NNMT (nicotinamide N-methyltransferase)
- NPY1R (neuropeptide Y receptor Y1)
- PCOLCE2 (procollagen C-endopeptidase enhancer 2)
- PDXK (pyridoxal kinase)
- PEBP1 (phosphatidylethanolamine binding protein 1)
- PNMA1 (PNMA family member 1)
- PODXL (podocalyxin like)
- POLR2I (RNA polymerase II subunit I)
- PPP3CA (protein phosphatase 3 catalytic subunit alpha)
- PRDX4 (peroxiredoxin 4)
- PRKCB (protein kinase C beta)
- PXDN (peroxidasin)
- RABAC1 (Rab acceptor 1)
- RPL27A (ribosomal protein L27a)
- RPS11 (ribosomal protein S11)
- RPS4Y1 (ribosomal protein S4 Y-linked 1)
- SAMM50 (SAMM50 sorting and assembly machinery component)
- SCNN1A (sodium channel epithelial 1 subunit alpha)
- SELENOP (selenoprotein P)
- SEPTIN11 (septin 11)
- SERPINB6 (serpin family B member 6)
- SLAMF7 (SLAM family member 7)
- SLC1A1 (solute carrier family 1 member 1)
- SLC39A8 (solute carrier family 39 member 8)
- SNN (stannin)
- SORBS3 (sorbin and SH3 domain containing 3)
- SRPX (sushi repeat containing protein X-linked)
- TBC1D16 (TBC1 domain family member 16)
- TCTA (T cell leukemia translocation altered)
- TMEM158 (transmembrane protein 158)
- TMEM97 (transmembrane protein 97)
- TSPYL5 (TSPY like 5)
- USP22 (ubiquitin specific peptidase 22)
- VAT1 (vesicle amine transport 1)
- WSB2 (WD repeat and SOCS box containing 2)
- XYLT1 (xylosyltransferase 1)
- YBX3 (Y-box binding protein 3)
